Set: Genes Up-Regulated In The Astrocytes Of R6/2 Mice Vs WT At 3 Month Old GSE124846
Species: Mus musculus
Database: Enrichr library HDSigDB Mouse 2021
Study: GSE124846
Set type: gene signatures collected for Huntington's disease research
Resource: https://www.hdinhd.org/

Genes (1442):
Slbp, Obi1, Ddx28, Rab3gap1, Phf1, Czib, Nol11, Ak4, Mtmr6, Coil, Ythdf2, Ndufv1, Gpaa1, Hcrtr2, Ralgapa1, Ncapd3, Pex14, Trub2, Pygb, Ddx52, Txndc15, Baiap3, Mon1a, Stx1a, Ptk2,
Snx16, Copb2, Nosip, Arf1, Hsd17b4, Cep68, Gaa, Pid1, Trappc11, Insyn2b, Srsf1, Cfap410, Dennd6b, Mybbp1a, Med22, Rbm45, Sec23b, Rbm10, Pus3, Cd200, Ncoa4, Sfmbt2, Tpgs1, Jrk, Pwp1,
Yars2, Cdc20, Dnajc12, Chst10, Pla2g5, Wdr5, Cyp4x1, Bzw2, Asl, Stoml1, Rgs13, Selenoo, Mfsd11, Pmm2, Cirbp, Bean1, Fgd1, Smpd2, Btbd2, Frzb, Chpf2, Skap2, Pdss1, Rsl24d1, Ankrd16,
Usp22, Elp2, Atxn7l2, Puf60, Isoc1, Syap1, Prr22, Eif2b5, Gspt2, Cep78, Polr1b, Bend3, Nfya, Ube2s, Mynn, Rbbp8, Anp32e, Nrros, Gla, Cbx8, Map3k4, Scrn2, Rpl7l1, Gda, Pnma2,
Rcan3, Mccc2, Tada1, Nufip2, Acsf3, Arl5c, Vps45, Acot10, Eif4a2, Klhl12, Nup155, Ncoa5, Tmem165, Fxyd6, Hadh, Txndc5, Nap1l3, Cnot10, Adrm1, Atp6v1h, Begain, Tnnt2, H3c6, Acad9, Dcun1d4,
Tsn, Morn4, Agbl4, Psmc3, F2r, Aars2, Asf1b, Sgsm3, Atg4b, Acot8, Wdcp, Slc30a10, Pdcd2l, Lix1l, Rab27a, Cbx4, Ap3d1, Mau2, Mcm5, Slc33a2, Raf1, Fancg, Ap5m1, Pou6f2, Aldh1b1,
Ddb1, Zcchc12, Dock11, Pitpnm1, Mindy4, Rsbn1, Eif1ax, Acat1, Rnf168, Cbr1, Gpn1, Cenpn, Arl14ep, Srrt, Psmd1, Gorasp1, Gprin1, Nfs1, H3c2, Mir22hg, Ddx31, Wdr6, Col9a3, Hnrnpk, Urgcp,
Mib2, Tm9sf2, Slc44a5, Cry1, Kank1, Tram1, Snap47, Smc2, Cdh18, Pdxp, Mapk8ip2, Slc39a6, Cilp2, Macroh2a1, Pcdh19, Gins3, Alyreffm7, Taf2, Tsnax, Wdr43, Tmem68, Psap, Golga1, Kbtbd7, Brinp3,
Angptl4, Clcn4, Tymp, Zdhhc5, Shmt1, Lrsam1, Stag2, Fancl, Adgrg1, Ccdc177, Trib2, Slc25a34, Lrp3, Brf2, Fkbp14, Ints14, Bnip1, Draxin, Gdap1l1, Cul5, Fnta, Bmi1, Golph3l, Snrnp48, Zkscan3,
Ogn, Zcwpw2, Ttf2, Galnt16, Cep43, Ndufb11b, Erp29, Afg3l2, Prdx2, Pou4f1, Gtpbp8, Dis3l, Rce1, Chd1l, Adck5, Ankrd45, Acot7, Hook2, Peg3, Mgst3, Cep152, Gper1, Dgke, Cdkn1c, Farsa,
Fbxo25, Armh3, Zcchc3, Col11a1, Smchd1, Xrcc2, Inha, Tmx1, Epm2a, Zbtb9, Psmd4, Prkar1a, Maip1, Acy3, Rnf25, Glra3, Uhrf2, Mrpl44, Ranbp6, Srarp, Aldh5a1, Rpa2, Rbm3, Bex1, Cryz,
Pex19, Aamp, Oxsr1, Lnx2, Ercc3, Pex5, Clvs2, Clstn1, Heatr1, Disp3, Ipo8, Atp6ap2, Opa3, Fbxo46, Ube3c, Wdr36, Ift38, Styx, Anapc7, Cep57, Slc5a5, Hes1, Pex26, Ncbp2, Mtif2,
Ggt7, Fbxo3, Exoc1, Vps72, Slc75a1, Htr2c, Magee1, Hgsnat, Nit1, Fahd2a, Naa25, Ndufa9, Nop16, Cct2, Adamts19, Rbm4b, Pdcl, Rrp9, Rbm42, Ssr2, Zbtb6, Klhl11, Fmc1, Zfta, Pex11b,
Appbp2, Qpct, Bysl, Nqo1, Morf4l2, Rpa1, Prpsap1, mt-Atp6, Pld6, Rlbp1, Dsp, Letm1, Pi4kb, Bnip2, Lmcd1, Ech1, Elovl2, Klhdc2, B3galnt1, Atg16l2, Gapvd1, H2ac4, Sun1, Nle1, Sf3b3,
Mtg1, Sox11, Ss18l1, Pla2g15, Gata2, Iars2, Toe1, Klc4, Sin3b, Etv3, Ipcef1, Trim32, Etf1, Slc38a7, Slitrk6, Armcx2, Slc30a5, U2af2, Bpnt1, Mrps22, Pias3, Nipsnap2, Snrk, Stambpl1, Dsel,
Tm9sf3, Tigd5, Ints5, Ciao1, Gli1, Suclg2, Uba5, H2ac13, Med23, Zc3hc1, Tmem201, Galk2, Trpm7, Hexim1, Tspan13, Glyr1, Cmas, Mcmbp, Cdc45, Rprd1b, Tomm40, Pes1, Haus2, Ppp5c, Mrpl28,
Ppme1, Wt1, Sap30, Gpr85, Btbd3, Nckipsd, Swsap1, Pygo2, Slc25a12, Axin1, Colgalt1, Wdr62, Csnk1d, Nipsnap1, Dph7, Gprin2, Chmp2b, Mtrr, Bend4, Ate1, Pex13, Ttc32, Usp19, Cers5, Pkd2,
Clk1, Drg2, Syp, Scarf2, Ebf3, Uba1, Cds2, Cks2, Tmx3, Has1, Snrnp70, Galnt9, Ints13, Nap1l2, Cep164, Slx1b, Dcaf12l1, Polr3b, Ip6k2, Irf2bp1, Aptx, Ercc6l, Capn6, Dhtkd1, Arhgap6,
H2ac22, Tmem74, Mrpl14, Ublcp1, Fbxl6, Zc4h2, Pnpla3, Kdm5c, Xrcc5, Alkbh6, Matn1, Kdm8, Arvcf, Prkar1b, Mycl, Shisa3, Rpph1, Parg, Amigo3, Gle1, Asb6, Acot1, Actl6a, Tra2a, Pabpn1,
Utp18, Cdk9, Gsto1, Setd4, Slc25a38, Sft2d3, Abcf3, Tsen2, Ensa, Rdh13, Nme7, Prpf18, Ccdc93, Cog7, Ostm1, B4galt3, Borcs7, Nceh1, Slc27a4, N4bp2, Intu, Gls, Exosc7, Olfm3, Cyth2,
Elp4, Suv39h1, Psmc4, Ndufaf1, Sirt6, Dxo, Smo, Glo1, Nt5c2, Anks6, Fam185a, Ppl, Pwp2, Apmap, Znrd2, Eefsec, Virma, Prmt7, Poldip2, Nipa2, Smarcal1, Crmp1, Cd99l2, Tspan33, Ppm1g,
Scn9a, Bcl7b, Fbxo21, Cd2bp2, Dedd2, Mtmr1, Bckdha, Qtrt2, Cdc23, Tmem130, Avl9, Dmap1, Ercc1, Kdelr2, Tmed4, Prss50, Il17rd, Fbxl3, Tia1, Gpr101, Wdr7, Syngr3, Snx12, Mapda, Tmem59l,
Ltk, Recql, Tmem45a, Cnnm3, Pja1, Pigg, Trim28, Kif7, Yme1l1, Rnf6, Guf1, Shroom1, Vma12, Maea, Ankle2, Dancr, Mcu, Mri1, Trub1, Spc24, Med16, Tmem35a, Capn10, Tfcp2, Ciapin1,
Ddx21, Sap30bp, Ambra1, Fzd1, Cc2d1a, Atxn10, Psmf1, Nif3l1, Atp23, Abcb10, Hnmt, Emb, Mims1, Tmem70, Vps35l, Leng8, Rae1, Aifm1, Dzip1, Exosc2, Copb1, Nup153, Riok1, Ptgs1, Cct8,
Gcfc2, Flii, Adprh, Fastkd1, Dna2, Vopp1, Man1b1, Rnpep, Trappc3, Tctn2, Dync1li1, Slc35a3, Fbxl5, Nbdy, Acaa2, Trmt2a, Sesn1, Gp5, Magel2, Ralbp1, Nup93, Hrh1, Ifitm1, Skida1, Arhgef25,
Asf1a, Ctr9, Ccar1, Kbtbd4, Cep97, Mis18bp1, Rhot1, Zxdc, Enpp3, Clcn3, Cdan1, Zw10, Trpv2, Khdc4, Bag2, Abcb4, Tspan6, Mroh1, Tcerg1, Alms1, Noc2l, Nfyc, Hap1, Bckdk, Hjurp,
Acin1, Unc13b, Lcmt2, Npr2, Dcps, Minpp1, Srsf6, Tstd2, Hace1, Shmt2, Arhgef18, Bhlhe22, Dync1i1, Krit1, Ptpro, Gprasp1, Msh2, Scn5a, Fgd2, Lypla1, Nop56, Nagk, Ahcyl2, Lman2, Lmnb2,
Setmar, Rint1, Prkacb, Arhgap42, Flcn, Macrod1, Xpo5, Mcm8, Foxq1, Sympk, Rbbp5, Cog6, Mir670hg, Cyfip1, Edem3, Sart3, Ap5b1, H2bc14, Blmh, Chrnb2, Ipo9, Rbm19, Sirt1, Ints8, Chtf8,
Psmd5, Pofut1, Ube2z, Afmid, Zgpat, Klhl35, Gipc1, Mmut, Srsf3, Ahi1, Sh3bgrl, Grk6, Magee2, Kpna6, Arl1, Tspan11, Rnf216, Pglyrp1, H4c6, Zcchc8, Hcfc2, Nr2f1, Pcdhb18, Cd36, Rbbp4,
Tmub2, H4c14, Gabrg2, Mtcp1, Ints2, Mlst8, Vps36, Tspyl4, Pcnx4, Jrkl, Gucy2f, S100b, Bud23, Sumf2, Hdac2, Herpud1, Slc25a36, Hmgcs2, Fgd5, Hsdl2, Ppp1cc, Pomgnt2, Gba2, Ranbp17, Lrrn3,
Atr, Hspa5, Pex10, Atp7a, Fubp3, Slc7a6, Zic2, Slc19a1, Dnajb1, Psmd9, Wdr45b, Tmem183a, Gramd4, Rnf2, Antkmt, Polr3f, Nr1i3, Eipr1, Ap3b2, Eid2, Nop2, Ppt2, Actr8, Dgcr8, Grb10,
Exoc7, Ggps1, Slc37a1, Uspl1, Sptb, Kptn, Sox3, Acvr2a, Marcks, Mpdz, Cdip1, Entpd6, Anapc5, Thoc1, Pnck, Adnp, Stam, Wdr37, Snx17, Cope, Slc25a18, Snx21, Ranbp10, L3mbtl3, Clpb,
Rragb, Ackr5, Stx12, Amn1, Srsf7, Uty, Ndufs1, Trpc4ap, Oat, Trpc7, Sord, Ppp6c, Prpf4, Smad5, Timm22, Slf2, Ist1, Cldn14, Tasor, Stag1, Ganab, Pcca, Ap4e1, Gcnt7, Aldh18a1,
Abcc5, Trappc9, Strip1, Vwa5b2, Tpx2, Dars2, Fmnl3, Slc27a2, Ddx5, Recql4, Nudcd3, Pgrmc1, Spryd3, Atrip, Cped1, Tspyl1, Ppie, Itfg2, Eif4a3l1, Mars2, Naa20, Actr5, Copa, Edc4, Tubgcp4,
Pdss2, H2bc9, Atp6v1b2, Ltbp4, Atcay, Fkbp9, Wrnip1, Acsbg1, Apex1, Bcas3, Tmod3, Exd2, Atp6v1a, Nyap1, Vdac3, Ppp4r3a, Emg1, Dgat1, Dnajc6, Luc7l, Scyl1, Npsr1, Hspa13, Eid2b, Mcm9,
Slc6a1, Cdkl2, Ndc80, Qsox1, Metap1d, Las1l, Celf6, Pcdh20, Lrfn4, Bbs1, Lemd3, Gpd1l, Kctd10, Hcfc1, Dnajc11, Rps6kc1, Ephb3, Pcsk7, H2ac21, Septin9, Lysmd1, Hectd3, Srprb, Kmt5b, Wwp2,
Cct5, Ptpa, Irx5, Fam219b, Coq3, Ints10, Fem1b, Rdx, Nr3c2, Nup205, Dhx30, Agk, Dnajc18, Ccdc87, Atp6v1f, Stk25, Nol6, Sfxn1, Itga3, Cep89, Ttn, A4galt, Syde2, Sec22a, Klhl1,
Tatdn2, Pbp2, Bfar, Relch, Gtf2ird2, Vat1, Spx, Tmem87b, Rskr, Actr1b, Paqr7, Chp2, Zscan21, Snrnp40, Rbm39, Rbfa, St8sia4, L3mbtl2, Rbm14, Tor2a, Ccar2, Slc13a5, Srsf2, Hes6, Fbxo6,
Zscan18, Qsox2, Kdm1a, Smim12, Lpin2, Osbpl11, Prkra, Necap1, Rrm1, Sacm1l, Ccdc51, Emc1, Pcdh10, Sephs1, Rnpc3, Pcna, Gadd45gip1, Itm2a, Thap11, Hyou1, Psma1, Smoc1, Fbxo22, Cops8, Dhx57,
Iba57, Cct3, Nrip2, Tnpo3, Abca7, Rcc1, Dus3l, Lrrc41, Yeats4, Amd1, Endov, Mbip, Dph3, Lancl2, Dleu7, Mfge8, N4bp2l2, Umad1, Atp13a1, Slc46a1, Rdh12, Akr1a1, Tmem144, Polr2a, Tbx1,
Tmem91, Faah, Ap1b1, Eid1, Setx, Cdc7, Ly6h, Mta2, Phf6, Egf, Marchf7, Xpo1, Umps, Vcp, Tmem185a, Wipi2, Klhl23, Kazald1, Jmjd6, Serpini1, Ranbp3, Hars2, Atp6v1c1, Trim68, Ebpl,
Bckdhb, Kansl3, Upk1b, Oxa1l, Nfu1, Plrg1, Idh3a, Lrpap1, Nfrkb, Arhgap29, Rbm11, Dmrta1, Pcdhb3, Arhgap1, Rapgef6, Capza1, Bub3, Zbtb45, Pde4c, Wdr82, Sf3a3, Ints1, St7, Dele1, Dcx,
Psmc3ip, Sec61a2, Slc4a1ap, Ip6k1, Lrfn1, Armcx6, Nudcd1, Ppp1r3f, Firre, Slc4a10, Tdrd5, Cdipt, Nob1, Api5, Sgf29, Fkbp4, Capn1, Rbm20, Selenon, Eef1a1, Parva, Brox, Shox2, Maged2, Ngrn,
Coq6, Bmp4, Armc8, Zbtb24, Fbxo28, Slc17a5, Apba2, Wdr20, Myt1, Usp10, Spint2, Ap3m2, Vill, Fam53c, Cast, Snip1, Trappc2l, Krabd3, Aar2, Thbs1, Atp6ap1, Klhl9, Abtb2, Fahd1, Zfp90,
H2ac23, G6pc3, Trip4, Hspa1b, Gna11, Wrap73, Mocs3, Rpap1, Nelfa, Fbxl8, Rangap1, Amot, Acp2, Psmb5, Usp39, Pdk1, Usp11, Ndfip1, Slc4a3, Lpcat1, Stil, Eif3m, Myl6, Slc26a8, B3galt6,
Commd7, Rpl27, Ppp6r3, Slc25a4, Sdad1, Rdh14, Ggact, Exoc8, Mtmr3, Ehmt1, Hagh, Oprl1, Rnf187, Tbc1d13, Etfdh, Ddx18, Ccdc126, Polrmt, Pou3f4, Colgalt2, Ngly1, Plxnc1, Noc3l, Tmem237, Cct4,
Klhl7, B4galt7, Slc16a11, Rab1b, Yap1, Rsrp1, Srebf1, Snrpb, Gdi1, Pdha1, Spryd7, Ormdl3, Chdh, Gemin5, Sall3, Smg8, Tmem59, Xkr7, Nudt21, Pts, Stx18, Prmt2, Jpt1, Hp1bp3, Uap1l1,
Fam169a, Ccdc141, Brca1, Rab9b, Ddx20, Rgs19, Qrsl1, Acadm, Tubgcp5, Asns, Cstf2t, Cul7, Mat2a, Dpysl4, Nrn1, Grk2, Abhd14b, Tas1r3, Faf1, Phf2, Uba2, Micu3, Lnpk, Ccdc120, Mgat4c,
Rcbtb2, Ears2, Dhx36, Med17, Ctdp1, Trim27, Nelfcd, Fam168b, Smarcb1, Tmem87a, Bscl2, Ndufs8, Abcg2, Abca1, Foxc1, Ift56, Rbm25, Pdlim7, Cand1, Klhl14, Ctnnb1, Rps6ka6, Cct6a, Tmem101, Ppp2r1a,
Susd5, Sult4a1, Tomm34, Gtf3c4, Cyb561, Ptbp1, Hmg20a, Srsf10, Ccdc117, Dis3, Mterf4, Slc22a17, Nynrin, Herc4, Degs2, Meis1, Gulp1, Ppp1r26, Mdh2, Arfgap1, Ehmt2, Itpkc, Taf1b, Poll, Pnmt,
Rtl8a, Ahsa1, Fhl1, Nol9, Nfyb, Col18a1, Wdr70, Herc3, Rpn2, Chd3, Aurkaip1, Nfxl1, Hmces, Nup133, Pcsk1, Ctu2, Mogs, Fbln2, Ttc27, Mtfmt, Fam76b, Fbxo34, Slc52a3, Ppp4r3b, Nifk,
Blcap, Dhx16, Togaram1, Abat, Dhx37, Eif3e, Snd1, Tsen15, Timm10, Plppr2, Pdcd7, Caap1, Pank4, Gtf3c3, Pcdha8, H2bc6, Cse1l, Rufy3, Dph2, Dgcr2, Rtn4ip1, Gprasp2, Smyd1, Slc36a4, Hacd3,
Ccdc22, Ddost, Grwd1, Otud1, Vps18, Ddhd2, Gpn3, Tmub1, Podxl2, Gnl3l, Coro1a, Brd1, Tmc3, Rrp15, Ninl, Sec24c, Hadha, Ctsl, Tra2b, Gtf3c5, Adamts9, Pfas, Fstl5, Immt, Dennd4c,
Igdcc4, Klhl8, Tiprl, Xpot, Tsfm, Slc1a6, Gart, Amdhd2, Mlx, Foxf1, Dnajc14, Fbxo33, Smim24, Zdhhc16, Prmt1, Ipo11, Stat5b, Vbp1, Nudt22, Tbc1d23, Tmx4, Hes5, Smyd4, Gpc5, Nudt17,
Cmtr2, Abcg4, Nae1, Armc5, Isl1, Uqcrc2, Patj, Gabra5, Slc25a11, Prrc1, Dchs1, Mief1, Cys1, Stat6, Slc25a24, Pak1ip1, Ash2l, Sae1, Abcf2, Chtf18, Vps35, Klhl22, Yipf2, Vmac, Msrb2,
Rbm24, Rngtt, G3bp1, Mecr, Mier2, Caskin2, Maged1, Banp, Med20, Ncbp3, Csl, Tnip3, Tsc22d2, Polr3a, Fbxl2, Maoa, Ddx23, Cog8, Wdr77, Dclre1c, Ilf3, Ctnnbl1, Slc25a21, Cntn6, Ecd,
Ndrg3, Donson, Ctu1, Cul4a, Ddx54, Tmem9, Hspa9, Wdr35, Otub1, Trmt2b, Unc119, Vil1, Pcdhb19, Dcaf5, Col9a2, Mb21d2, Ap1s3, P4htm, Trir, Cptp, Gmds, Rmrp, Kifbp, Unc45a, Fbxo31,
Ece2, Kat8, Cct7, Sumf1, Cdkl1, Ccdc77, Wdr74, Gap43, Prss41, Ube2j2, Pogz, Polr1a, Wdr75, Cemip2, Arl10, Sphk2, Sdha
